Gene set: STRADB
Species: Homo sapiens
Database: Harmonizome dataset CM4AI KOLF21J CRISPRi Gene Perturbation Atlas
Description: STE20-related kinase adaptor beta. This gene encodes a protein that belongs to the serine/threonine protein kinase STE20 subfamily. One of the active site residues in the protein kinase domain of this protein is altered, and it is thus a pseudokinase. This protein is a component of a complex involved in the activation of serine/threonine kinase 11, a master kinase that regulates cell polarity and energy-generating metabolism. This complex regulates the relocation of this kinase from the nucleus to the cytoplasm, and it is essential for G1 cell cycle arrest mediated by this kinase. The protein encoded by this gene can also interact with the X chromosome-linked inhibitor of apoptosis protein, and this interaction enhances the anti-apoptotic activity of this protein via the JNK1 signal transduction pathway. Two pseudogenes, located on chromosomes 1 and 7, have been found for this gene. Alternatively spliced transcript variants encoding different isoforms have been found for this gene. [provided by RefSeq, May 2011] (NCBI Entrez Gene Database, 55437)
Set type: gene perturbation
Association: gene-gene perturbation associations by differential expression of gene A following perturbation of gene B
Measurement: gene expression by RNA-seq

Increased expression (233):
MESP1, LY6G6D, FIMP1, PENK, MRLN, TBXA2R, RBM24, SV2C, SLC30A4, ZMYND12, KCNH3, PGA5, TP53INP2, TSKS, TMPRSS11A, IQCN, PKLR, PRSS22, MAS1, LRRN4, ANGPTL8, YIPF7, HEATR9, FABP1, HES7,
TM4SF4, PKP1, SLC35G5, ADRB2, DNASE1L3, OR52H1, CELF3, OR11H4, SLC26A4, PI16, OR4F17, PDE6A, SLC5A1, HAS1, TNS4, CD69, APOBR, RFX6, TAS2R19, MYO1G, KLLN, THEMIS, SLC22A7, MS4A15, PLN,
HORMAD1, ABHD16B, TOMM20L, EPB42, UCP3, MUC5B, CSTL1, GDNF, ATP1B4, SNPH, AGTR1, LOC122526780, FOXC2, MYL10, OR51M1, LY6H, SPATA31G1, HTR3E, GATA4, GATA6, APOBEC3G, RSPH4A, SLC2A8, TMEM238L, ODAPH,
CCDC187, DNAAF9, TMEM275, ALDOB, LTB4R2, OTOR, PARVG, MROH5, RNF183, C3orf80, NXPE2, SNX20, CDX1, ATP13A5, HHEX, HNF4A, TSSK4, MSX2, S1PR4, IL5, UGT2A1, GPR83, SAMD11, PGA3, MTMR11,
CLDN22, CCR9, PRRT4, SIX3, AQP7, MAPK11, CCL17, NUTM2F, IL19, SCPPPQ1, POTEI, KLK3, GLT6D1, MXRA5, OR56B4, B4GALNT2, CTSF, GALNT15, AGXT2, DRD2, PDCD1, ARR3, TNR, MAP3K19, MRGPRE,
APLNR, ADAM7, ZNF366, TIGIT, BLID, CASS4, GABRD, TSPAN32, C22orf42, NOBOX, ANGPTL5, ZPBP, TTC24, SERPINC1, OR6J1, CACNG3, ABCD2, ASCL2, EOMES, NEUROD2, DBH, PGAM4, GAS2L2, PMCH, QRFP,
CASQ1, CCNO, GPR50, TGM1, CLCF1, FCER1G, PITX3, SLC22A9, FAM43B, BAHCC1, PSTPIP1, LAMA4, BTF3, GABRA2, LRRC27, NOAZFP, EIF2S3, CARHSP1, TOMM5, TRAP1, MRPL37, TEPSIN, AAR2, ATP5PF, RBM43,
URB2, ALKBH6, DYNLRB1, PRRX2, SIN3A, TMTC3, PON2, SYCP1, AQP4, GDAP1, SERPINB1, NONO, SLF2, ARLN, C17orf75, GTF3C2, DDX4, TOP3A, TMPRSS4, C17orf78, SLITRK3, RASD2, C1orf53, TMEM223, MEPE,
SELENOS, ASNSD1, SMURF2, NOS3, UBE2G1, PDCD2, CCDC93, ACTL6A, MAP3K7, NTN1, POU3F1, DUSP16, ACTN2, ADGRG2, ANKFY1, TMEM70, ARHGEF7, HDAC11, FAM117A, KLC1, UBA52, EZR, MAP3K8, ACTB, MCM8,
RASL11A, ERN2, SET, OSBPL6, ITGAE, EIF4E2, HMG20B, GMPR

Decreased expression (104):
- PCDH17 (protocadherin 17)
- GLYCTK (glycerate kinase)
- MSL2 (MSL complex subunit 2)
- SLC45A1 (solute carrier family 45 member 1)
- CFAP90 (cilia and flagella associated protein 90)
- SCYL2 (SCY1 like pseudokinase 2)
- MUC16 (mucin 16, cell surface associated)
- IQCJ (IQ motif containing J)
- HCN3 (hyperpolarization activated cyclic nucleotide gated potassium channel 3)
- CHAD (chondroadherin)
- DPF3 (double PHD fingers 3)
- LYG2 (lysozyme g2)
- ABHD1 (abhydrolase domain containing 1)
- GP1BA (glycoprotein Ib platelet subunit alpha)
- BMX (BMX non-receptor tyrosine kinase)
- NGFR (nerve growth factor receptor)
- ZBED6 (zinc finger BED-type containing 6)
- TDRD7 (tudor domain containing 7)
- ADAMTSL2 (ADAMTS like 2)
- LONRF2 (LON peptidase N-terminal domain and ring finger 2)
- CHRNB4 (cholinergic receptor nicotinic beta 4 subunit)
- LRRC55 (leucine rich repeat containing 55)
- TPH1 (tryptophan hydroxylase 1)
- DNAH1 (dynein axonemal heavy chain 1)
- SHISA3 (shisa family member 3)
- PEAR1 (platelet endothelial aggregation receptor 1)
- C3orf22 (chromosome 3 open reading frame 22)
- PIK3R6 (phosphoinositide-3-kinase regulatory subunit 6)
- MCHR1 (melanin concentrating hormone receptor 1)
- DUSP9 (dual specificity phosphatase 9)
- GIPR (gastric inhibitory polypeptide receptor)
- IFI35 (interferon induced protein 35)
- CES4A (carboxylesterase 4A)
- TMEM86A (transmembrane protein 86A)
- H3-7 (H3.7 histone (putative))
- ZFP92 (ZFP92 zinc finger protein)
- SLC11A1 (solute carrier family 11 member 1)
- PRDM7 (PR/SET domain 7)
- LRRIQ3 (leucine rich repeats and IQ motif containing 3)
- GSDMA (gasdermin A)
- SAMD15 (sterile alpha motif domain containing 15)
- FMR1NB (FMR1 neighbor)
- FAM131C (family with sequence similarity 131 member C)
- MMD2 (monocyte to macrophage differentiation associated 2)
- GSTT2B (glutathione S-transferase theta 2B)
- TUBA4B (tubulin alpha 4b)
- DGCR6 (DiGeorge syndrome critical region gene 6)
- CXCL13 (C-X-C motif chemokine ligand 13)
- STRADB (STE20 related adaptor beta)
- SHROOM1 (shroom family member 1)
- RC3H2 (ring finger and CCCH-type domains 2)
- ADGRE5 (adhesion G protein-coupled receptor E5)
- IL6ST-DT (IL6ST divergent transcript)
- APH1A (aph-1A gamma-secretase subunit)
- ARSJ (arylsulfatase family member J)
- P4HB (prolyl 4-hydroxylase subunit beta)
- ANKRD26 (ankyrin repeat domain 26)
- FOXO6 (forkhead box O6)
- CHCHD7 (coiled-coil-helix-coiled-coil-helix domain containing 7)
- NYNRIN (NYN domain and retroviral integrase containing)
- EBF1 (EBF transcription factor 1)
- FOXO4 (forkhead box O4)
- FAM120A (family with sequence similarity 120 member A)
- PSMD6 (proteasome 26S subunit, non-ATPase 6)
- ANKLE2 (ankyrin repeat and LEM domain containing 2)
- C1orf74 (chromosome 1 open reading frame 74)
- ALG13 (ALG13 UDP-N-acetylglucosaminyltransferase subunit)
- KLHL18 (kelch like family member 18)
- MPPED1 (metallophosphoesterase domain containing 1)
- AKAP10 (A-kinase anchoring protein 10)
- CEP152 (centrosomal protein 152)
- POTEJ (POTE ankyrin domain family member J)
- COMMD3 (COMM domain containing 3)
- TEKTIP1 (tektin bundle interacting protein 1)
- POLR1F (RNA polymerase I subunit F)
- ALG5 (ALG5 dolichyl-phosphate beta-glucosyltransferase)
- CENPP (centromere protein P)
- GALNT10 (polypeptide N-acetylgalactosaminyltransferase 10)
- CHRNA4 (cholinergic receptor nicotinic alpha 4 subunit)
- TTLL7 (tubulin tyrosine ligase like 7)
- TENT5C (terminal nucleotidyltransferase 5C)
- PSMD4 (proteasome 26S subunit ubiquitin receptor, non-ATPase 4)
- HDAC1 (histone deacetylase 1)
- MT1F (metallothionein 1F)
- PLPPR4 (phospholipid phosphatase related 4)
- EEA1 (early endosome antigen 1)
- STX10 (syntaxin 10)
- DRC11 (dynein regulatory complex subunit 11)
- FBL (fibrillarin rRNA 2'-O-methyltransferase)
- TAP1 (transporter 1, ATP binding cassette subfamily B member)
- KPNA5 (karyopherin subunit alpha 5)
- CNKSR3 (CNKSR family member 3)
- ITGB3BP (integrin subunit beta 3 binding protein)
- VSTM2A (V-set and transmembrane domain containing 2A)
- PRSS50 (serine protease 50)
- GPR146 (G protein-coupled receptor 146)
- CHST9 (carbohydrate sulfotransferase 9)
- KNTC1 (kinetochore associated 1)
- SETD6 (SET domain containing 6, protein lysine methyltransferase)
- PATL2 (PAT1 homolog 2)
- EXT2 (exostosin glycosyltransferase 2)
- BSN (bassoon presynaptic cytomatrix protein)
- LRBA (LPS responsive beige-like anchor protein)
- XXYLT1 (xyloside xylosyltransferase 1)
